Organism: Homo sapiens
Source: Enrichr library LINCS L1000 Chem Pert
Set type: genes differentially expressed after treatment with a drug or compound
Resource: https://clue.io/

Up-regulated or higher (167):
ABCD3, CEP72, BTF3P11, CCDC25, AKAP8L, RNF167, TALDO1, JPT2, RTN3, ABCA5, SULT1E1, SGSH, CEP104, PLCE1, ZNF821, PGRMC1, TAF1A, MFNG, TIMP3, REG1CP, UBE2C, IGLV6-57, ODR4, CD44, CCL25,
HSP90B1, KLHL11, INKA2, FAM174C, UTP14A, ATOSB, HEMK1, CEP68, ARHGEF3, CALY, NFKBIB, GJB3, HLF, RAC2, HSPH1, ITGB1BP1, PPFIBP2, CALM3, ATP6V0B, BSPRY, RELB, LAP3, LAMB4, UBQLN2, NR1H2,
ALDH3A2, CAPRIN1, DDX18, GTF2E2, ZNF83, EDA, ZNF492, ATP5MJ, PMAIP1, AASS, CHD8, MELK, MAPK1IP1L, LDAH, DCAF6, AQP1, PTK2B, TAF1D, AP2S1, AVIL, KCNN4, ANK1, APEH, ARL8B, ERO1A,
PIH1D1, ZNF862, CLU, ADD3, ABR, NOX4, NR4A3, DDX31, EI24, FLJ42627, PRMT2IP, PSME4, RGS9, ATP5F1D, DICER1, APRT, HAVCR1, DCAF11, ENSA, TBC1D9B, MIA2, CCND1, TANC2, NOSIP, FOXC2,
SFRP1, GRIK1, KIF1C, CDC25C, TBC1D1, ULK2, ZNF512B, DST, NABP1, CNMD, HOMER2, SLC27A3, NR0B2, KLHL26, ITGB5, AKR1B1, ELF5, SMYD3, HNRNPAB, HUS1, CCR9, TAF4, APOE, DDX28, FOXM1,
NR0B1, BCL7C, PTPRF, TRAM2, CYP4B1, NREP, KIF18B, DTNA, DNMT1, CAV2, SMC1A, GUF1, PHGDH, CAPN10, PCNA, TGFB2, C5, SMNDC1, PPP2R3B, CCND2, HNF4G, ITM2B, IGHM, IGHA1, SZRD1,
TCERG1, CLEC4M, ARMC1, ASRGL1, EN2, PGGT1B, RAD50, CCDC6, NPM1, MARS1, CYP2E1, TG, TFAP2C, ZNF586, P4HA2, COPZ2, H2BC4

Down-regulated or lower (133):
AAGAB, ABCD1, ACOT13, ACTR5, ADCY2, ADCY9, ADM, ADO, AKAP6, ALDH3B1, AP4S1, APAF1, APPBP2, ARHGAP33, ARHGDIB, ARHGEF40, ARTN, ASAP3, ASB1, ATF7IP, ATP5MJ, ATP5PB, BCKDHB, BEND5, BTF3,
C2CD2, CACNB1, CAPNS1, CAPRIN1, CCDC28B, CCL22, CD164, CD47, CD84, CD86, CDC14A, CDC14B, CDH18, CDH2, CDH8, CDKL5, CHST7, CLEC5A, CLEC7A, CLN3, CNTLN, COL10A1, COL1A1, COL4A6, COL5A1,
COMT, CPNE6, CPSF7, CREBBP, CRK, CRYAB, CSGALNACT2, CSNK2A1, CSPG4, CTSE, CYP19A1, DAG1, DAXX, DEGS1, DHX34, DLK2, DOT1L, EBP, EID1, EIF2B3, EIF4G1, EIF5A, ELMO1, ENO3, ERG,
EYA2, FAM215A, FERMT2, FGF18, FH, FLOT1, FOXG1, FOXO3, GABRA5, GCAT, GFI1B, GMIP, GNB3, GPATCH3, GRAMD1C, GTF2A1, GTF2H5, GYG2, H2AC8, HBB, HES1, HGS, HROB, HYOU1, KDSR,
KIFBP, LRRC41, LSR, MAPKAPK5, MIR9-1HG, NENF, NGRN, NISCH, NT5DC2, NTRK2, NUMA1, OXCT1, PCM1, PEBP1, PIK3R4, PLXNC1, POU4F3, PPARD, PSME2, PTK2, PUM2, RAB11FIP2, RADX, RMC1, RPL23AP7,
RPL39L, RPN1, SACK1E, STAT5B, TFDP1, TIMM17B, TOP2A, ZC2HC1C

Gene list: CPC007 A375 24H-ncgc00188530-01-10.0
